Organism: Rattus norvegicus
Source: Enrichr library DrugMatrix
Set type: genes differentially expressed in rat or human cells and tissues after a compound
Resource: https://ntp.niehs.nih.gov/drugmatrix/

Up-regulated or higher (288):
Aadat Abcb11 Abcb6 Abcc2 Abhd2 Acaa1b Acadm Acp6 Acsl4 Adh4 Adi1 Adora1 Afg3l2 Agxt2 Akr1c14 Akt2 Alad Alb Aldh3a2 Amacr Amfr Ang Ankrd46 Apoa1 Apoa2
Arf5 Asgr2 Tat Atp5mf Baat Banf1 Bcas2 Bri3 Bsg C13h1orf115 C1s C3 C4bpa C4bpb C5h1orf210 Cavin3 Ccs Cdip1 Cdv3l1 Cebpa Cenpi Cept1 Ces1e CES5 Cfi
Chdh Churc1 Cldn3 Cnn3 Col18a1 Comt Copb2 Cops6 Cox18 Cpn1 Cpt1a Crmp1 Crym Ctsc Ctsh Cyb5a Cyp2c11 Cyp2c22 Cyp2c6 Cyp2e1 Cyp3a23-3a1 Cyp7a1 Dapk1 Dazap1 Decr1
Dmgdh Dnajc3 Dpys Dstn Ebpl Eci3 Eif3h Eif4a1 Eif4e2 Emc3 Ephx1 Exosc5 Fabp1 Fads1 Fads2 Fah Fahd1 Fahd2a Fasn Fbp1 Fbxw5 Fetub Fgb Fgf9 Fkbp1a
Fmo1 Fmo5 Ftcd Fth1 Galnt11 Gamt Gcgr Gch1 Gclm Gdf15 Glod5 Glul Gmppa Gne Gnmt Grhpr Grpel1 Gsta2 Gstm1 Gsta3 Haao Hadhb Hal Hand1 Hdip1 Herpud1
Hmga2 Hmgcs1 Hnrnpk Hnrnpm Hoga1 Hp Hpn Hrg Hsd17b2 Hspa5 Hspa8 Iah1 Ibsp Inhbe Inmt Jade1 Khk Pnp Klkb1 Lactb2 Lcat LOC120101643 LOC366772 Lrp11 Lrpprc
Lsr Luc7l2 Map2k5 Masp2 Mat1a Mat2b Mbl1 Mgat2 Mgat3 Mgat4b Mgll Mgst1 Mpc1 Mpnd Mpst Mrps25 Msmo1 Mst1 Mtarc1 Mtarc2 Mvd Ndfip1 Ndufs6 Nedd8 Nlgn2
Nop53 Nptxr Nr0b2 Nr1h4 Nrep Nsdhl Numb Oaf Orm1 Os9 P4hb Pacsin3 Papss2 Pbld1 Pdia5 Pdk1 Pelo Pemt Pgrmc1 Pklr Plg Plpp5 Pnrc2 Polr2i Pon2
Popdc2 Ppp1cc Ppp2r1b Ppp4r3a Prdx1 Prph Psma1 Psma4 Psmb10 Psmb3 Psmb4 Psmb7 Psmc4 Psme1 Ptgr1 Ptpn21 Pyroxd2 Rab3ip Rbm8a Rexo2 Rida Rnd2 Rnf130 Rpl12 Rpl29
Rpsa Sars1 Sdc2 Sds Sec22b Selenbp1 Selenop Sephs1 Sephs2 Serpina3m Serpind1 Serping1 Sert1 Shmt2 Slc22a1 Slc25a25 Slc25a30 Slc27a2 Slc2a2 Slc2a9 Slc38a3 Slpi Smad5 Snrnp25 Sorbs1
Srd5a1 Srsf5 Stac3 Stard10 Stmp1 Sult1a1 Sult1c2a Sult2a1 Tacr1 Tars1 Tbca Tm4sf4 Tmbim6 Tmed2 Tmem150a Tmem248 Tnf Tnfrsf9 Tpm1 Tpsb2 Tpt1 Tspan12 Tst Txndc15 Ugdh
Ugp2 UGT1A6 Ugt2b15 Unc5a Ung Uqcrc2 Uqcrh Urah Usf2 Vkorc1 Vtn Zfand6

Down-regulated or lower (312):
Selenow, Dcxr, Tmed7, Litaf, Pmpca, Pmvk, Mif, Retsat, C5l1, Carhsp1, Rrp7a, Cstb, Rbpms2, Ran, Snw1, Atp5f1c, Snx3, Pabir1, Avpr1a, Tagln2, Rarres2, S100b, Ppa1, H1f0, Tpp1,
Pxmp2, Osbpl9, Polg2, S100a16, Acp2, Aldh6a1, Cideb, Nr1h3, Slc40a1, Dusp3, Uso1, Slc45a3, Rps10, Pon1, Mxd4, Immt, Acsl1, Arl8b, Mdfic, Lrp1, Wbp1l, Ahcy, Marchf6, Plpp3, Nfib,
Optn, Ubqln1, Nfatc4, Fem1b, Irf2bpl, Tfam, Tmem53, Pgap6, Slco2b1, Serpina10, Ldhal1, Ca3, Dab2ip, Cdc50a, Wfdc2, Mcee, Pacc1, Rbbp7, Itm2c, Atp6v0b, Creg1, Bmal1, Gbe1, Ldha, Insig2,
Gckr, Ndufa5, Acat1, Sparc, Pnrc1, Dusp7, Rbis, Apoa5, Cxxc5, Slc16a1, Pnpt1, Rnls, Mrps7, Vps51, Cmbl, Acly, Ttc13, Rpl18, Sec11a, Adh1c, Psme4, Tfrc, Slc22a7, Cpne3, Dgat2,
Lamp1, Tmem176a, Thada, Trap1, Serpini2, Hao2, Rps17, Clpx, Cdkn1a, Kynu, Sod2, Vmp1, Txn1, St3gal6, Atp1b1, Atp5mc3, Csde1, Msrb1, Atp5mc1, Pigr, Pah, Arhgef19, Sumo3, Tent2, Rab5if,
Mmp2, Nrbp2, Cycs, Maob, Pgk1, C17h6orf62-ps1, Upb1, Eif2s1, Dlc1, Cd74, Rtcb, Cox7b, Diaph1, LOC498277, Timm10, Nme2, Acaa2, Rps20, Ctsl, Rpl10a, Rcl1, Micos10, Dusp2, Gck, Tubb4b,
Gchfr, Nudt4, SULT1C1, Rps15, Lrpap1, Slc34a2, Gda, Pttg1ip, Ppp1r3c, Mocs1, Rnf8, Apoc1, Rnf10, Rpl6, Rab29, Gpha2, Canx, Cyp3a18, Cd14, Notch2, Hsd17b6, Rnase4, Pgam1, Rps11, Lypla2,
Lage3, Dnaaf9, Ndufb11, Lamtor2, Ei24, Serpina3c, Apcs, Ccl6, Plbd2, Sult1e1, Pitpnb, Abhd8, Cdo1, Znrf1, Macrod1, Hsd3b7, Pdia3, Qki, Ube2l6, Otc, Abi1, Cops9, Fcna, Pfkfb1, Rab11a,
Ppp1cb, Echs1, Zfp354a, Acox2, Secisbp2l, Rab38, Lgalsl, Asic3, Tsc22d1, Tsku, Pkdcc, Plau, Pdk2, RT1-Da, Cth, Ctsf, Pccb, Cdc42, Sec11c, Srrm2, RGD1309362, Serpina3n, Akr1d1, Selenoi, C9,
LOC302085, C18h18orf32, Dnase1l3, Kcna2, Stt3b, Atrn, Cmtr1, Katnbl1, HSD3B, Tln2, RGD1561181, Cp, G6pc1, Azgp1, Fundc1, Prodh2, Chka, Clp1, Emc10, Lamp2, Ttn, Tcp1, Ethe1, Slc38a4, Ddx6,
Arg1, Pck1, Mrpl28, Osgin1, Yipf1, Ebp, Bckdhb, Fbxo9, Psma6, Dynlt3, Abcc6, Selenof, Adipor2, Vamp4, Acsl3, Gstt3, Lman1, Zfp36l1, Cdh1, Use1, Klf9, Psmg1, Psma5, Rpl23, Wdr83os,
Cd302, Hacl1, Esd, C1qc, Ndufb8, Pts, Pex5, Tyrobp, Atp6ap2, Pecr, F10, Fcgrt, Nt5e, RGD1565157, Sub1, Cyp2a2, Slc7a9, Sod1, Fabp7, Smpd1, Smim14, Cyp1a2, Dpm2, Cisd1, Adhfe1,
Prodh1, Rps3a, Ephx2, Ceacam1, Rcbtb2, Rbp1, Parp16, Hspe1, Slc7a12, Ssr2, G0s2, Apoe

Gene list: Stanozolol-39 mg/kg in Water-Rat-Liver-1d
